# CPC014 A549 24H-mls-0435526.0001-10.0

Organism: Homo sapiens
Source: Enrichr library LINCS L1000 Chem Pert
Set type: genes differentially expressed after treatment with a drug or compound
Resource: https://clue.io/

Up-regulated or higher (43):
ADK, BAZ2A, CEBPZ, CNMD, CPA2, CRBN, CTTN, DNM1L, EDA2R, EDEM1, GMFB, GMNN, GULP1, HSPB7, HUNK, HUS1, ID4, ITGA4, LHFPL6, LMO4, NPEPL1, NQO2, OLFML2B, PBX1, PDX1,
PKLR, PLXNA1, PMEPA1, PTCD1, RAB14, REEP4, RFPL2, RGS5, RPL18, SIKE1, SLC22A1, SLC29A1, SYNRG, TALDO1, TANC2, TAX1BP1, WNT7A, WSB2

Down-regulated or lower (87):
ELK4, CEP135, ARHGAP25, CASP10, ARMH3, ALDH3B1, DRD1, AKTIP, EHD1, CRB1, BCAT1, MISP, PLSCR1, AQP4, UTP25, ZNHIT2, GREM2, ABCC3, ADAR, BMAL1, KAZN, EEF1D, BAHD1, EMX1, BTC,
MELK, ESR1, TIMELESS, B4GALT3, LYST, MYL9, ADGRB3, RAB27A, EPB41L1, C6orf62, CLN3, USP14, NR0B1, AMDHD2, HESX1, CHML, ERGIC3, RETREG2, BLK, GM2A, BABAM2, ESS2, ATXN7L1, CD47, DUSP3,
AURKA, DSP, ITGBL1, CDC14B, PLXND1, CES3, PSMA7, CEND1, DCAF13, DNAH3, GNG5, CALM1, PGM1, ADGRB1, B3GALT1, CASP2, CCR10, FMO2, ERAP1, CASKIN2, GBE1, ASCL1, LBR, NR0B2, CCNC,
ALPG, FLJ42627, APEH, ABHD2, CHKB, EXOC2, BCAT2, EXOC7, ACTB, TM9SF3, LSR, ATF4
